Budesonide_HS-578T
Homo sapiens, Harmonizome dataset Tahoe Therapeutics Tahoe 100M Perturbation Atlas

Budesonide perturbation in HS-578T cell line (Tahoe Therapeutics)

Set type: drug perturbation
Association: gene-drug perturbation associations by differential expression of gene following drug perturbation
Measurement: gene expression by RNA-seq

Increased expression (100):
COL6A3, FN1, TGFBI, LOX, SLC7A2, HIPK2, ITGA5, LTBP1, ERRFI1, HMGA2, SERPINE1, MAML2, STXBP5, F3, FTH1, PRELID2, DPYD, PTPRG, LPP, SORBS2, NAV2, MBNL1, RERE, AKAP12, PID1,
LDHA, DOCK5, ANKRD28, COL5A1, NRP1, GLIS3, ABLIM3, NAV1, PSD3, COL7A1, AHNAK, EPS8, MYO1B, JAK2, SLC38A2, ZMYND8, ZFHX3, IL1R1, MMAB, PACSIN2, DNER, CNTN5, SH3RF3, GRB10, TOP1,
PPM1L, PTEN, TRAM2, CCN4, ST3GAL1, ATP1B3, ZBTB20, UBE2E2, MICAL2, FKBP5, PLEC, MED13L, RBMS1, IMMP2L, ANGPTL4, CD109, FOXO3, TBC1D8, FGD4, VPS13B, PRICKLE2, RPS6KA2, FOXP1, IGF2BP2, AKAP13,
GBE1, TGFBR3, MACF1, ATP1A4, OXR1, OSMR, BCL2L1, TRPS1, CUX1, POTEF, COL6A2, ERGIC1, ANKRD12, STC1, TNS1, UTRN, TMSB10, EFNA5, NCOR2, PRRX1, SVIL, ESYT2, VEGFA, WNT5A, COL8A1

Decreased expression (100):
- HSPA5 (heat shock protein family A (Hsp70) member 5)
- IGFBP3 (insulin like growth factor binding protein 3)
- HSP90B1 (heat shock protein 90 beta family member 1)
- CXCL8 (C-X-C motif chemokine ligand 8)
- CADM1 (cell adhesion molecule 1)
- TRIO (trio Rho guanine nucleotide exchange factor)
- CD44 (CD44 molecule (IN blood group))
- PTMA (prothymosin alpha)
- IER3 (immediate early response 3)
- YWHAZ (tyrosine 3-monooxygenase/tryptophan 5-monooxygenase activation protein zeta)
- PABPC1 (poly(A) binding protein cytoplasmic 1)
- CANX (calnexin)
- EXT1 (exostosin glycosyltransferase 1)
- ATP13A3 (ATPase 13A3)
- NDRG1 (N-myc downstream regulated 1)
- KCNMA1 (potassium calcium-activated channel subfamily M alpha 1)
- TM4SF1 (transmembrane 4 L six family member 1)
- GAPDH (glyceraldehyde-3-phosphate dehydrogenase)
- PDE10A (phosphodiesterase 10A)
- ERO1A (endoplasmic reticulum oxidoreductase 1 alpha)
- HSP90AB1 (heat shock protein 90 alpha family class B member 1)
- NAMPT (nicotinamide phosphoribosyltransferase)
- BHLHE40 (basic helix-loop-helix family member e40)
- SPOCK1 (SPARC (osteonectin), cwcv and kazal like domains proteoglycan 1)
- ITGB1 (integrin subunit beta 1)
- SPARC (secreted protein acidic and cysteine rich)
- ZFAND3 (zinc finger AN1-type containing 3)
- ICAM1 (intercellular adhesion molecule 1)
- RPS8 (ribosomal protein S8)
- SLC5A3 (solute carrier family 5 member 3)
- LMAN1 (lectin, mannose binding 1)
- RPS6 (ribosomal protein S6)
- FTL (ferritin light chain)
- DLG1 (discs large MAGUK scaffold protein 1)
- SPAG9 (sperm associated antigen 9)
- TIMP3 (TIMP metallopeptidase inhibitor 3)
- USP3 (ubiquitin specific peptidase 3)
- TNFRSF10B (TNF receptor superfamily member 10b)
- RLF (RLF zinc finger)
- NKAIN3 (sodium/potassium transporting ATPase interacting 3)
- QKI (QKI, KH domain containing RNA binding)
- ARRDC3 (arrestin domain containing 3)
- SQSTM1 (sequestosome 1)
- MARCKS (myristoylated alanine rich protein kinase C substrate)
- EIF1 (eukaryotic translation initiation factor 1)
- UBC (ubiquitin C)
- RPL35A (ribosomal protein L35a)
- BNIP3L (BCL2 interacting protein 3 like)
- CLINT1 (clathrin interactor 1)
- PARP14 (poly(ADP-ribose) polymerase family member 14)
- NPM1 (nucleophosmin 1)
- SMAD3 (SMAD family member 3)
- PJA2 (praja ring finger ubiquitin ligase 2)
- HNRNPA2B1 (heterogeneous nuclear ribonucleoprotein A2/B1)
- WSB1 (WD repeat and SOCS box containing 1)
- LOXL2 (lysyl oxidase like 2)
- STAT1 (signal transducer and activator of transcription 1)
- TAX1BP1 (Tax1 binding protein 1)
- B2M (beta-2-microglobulin)
- CALR (calreticulin)
- HSP90AA1 (heat shock protein 90 alpha family class A member 1)
- TFG (trafficking from ER to golgi regulator)
- YBX1 (Y-box binding protein 1)
- INHBA (inhibin subunit beta A)
- SERPINE2 (serpin family E member 2)
- PTP4A2 (protein tyrosine phosphatase 4A2)
- UBR5 (ubiquitin protein ligase E3 component n-recognin 5)
- TNIP1 (TNFAIP3 interacting protein 1)
- RPL7 (ribosomal protein L7)
- RIPK2 (receptor interacting serine/threonine kinase 2)
- RASA2 (RAS p21 protein activator 2)
- SLC16A1 (solute carrier family 16 member 1)
- GNAI3 (G protein subunit alpha i3)
- CLIC4 (CLIC family member 4)
- ITGA2 (integrin subunit alpha 2)
- EEF2 (eukaryotic translation elongation factor 2)
- ANTXR2 (ANTXR cell adhesion molecule 2)
- SQLE (squalene epoxidase)
- RAD21 (RAD21 cohesin complex component)
- ADAM17 (ADAM metallopeptidase domain 17)
- SF3B2 (splicing factor 3b subunit 2)
- PDIA3 (protein disulfide isomerase family A member 3)
- CALM1 (calmodulin 1)
- NAP1L1 (nucleosome assembly protein 1 like 1)
- KDM3A (lysine demethylase 3A)
- HERPUD1 (homocysteine inducible ER protein with ubiquitin like domain 1)
- PDIA6 (protein disulfide isomerase family A member 6)
- HILPDA (hypoxia inducible lipid droplet associated)
- RYBP (RING1 and YY1 binding protein)
- FXR1 (FMR1 autosomal homolog 1)
- RPL12 (ribosomal protein L12)
- PDE8A (phosphodiesterase 8A)
- DDIT4 (DNA damage inducible transcript 4)
- RHEB (Ras homolog, mTORC1 binding)
- HYCC1 (hyccin PI4KA lipid kinase complex subunit 1)
- RBPJ (recombination signal binding protein for immunoglobulin kappa J region)
- CDH13 (cadherin 13)
- TRAM1 (translocation associated membrane protein 1)
- IRF2BP2 (interferon regulatory factor 2 binding protein 2)
- SP100 (SP100 nuclear body protein)
